# ZM 241385

Organism: Homo sapiens
Source: Enrichr library Proteomics Drug Atlas 2023
Set type: proteins whose abundance changes after treatment with a compound
Resource: https://www.nature.com/articles/s41587-022-01539-0

Up-regulated or higher (146):
INVS MBTPS1 PROSER3 MAPK8IP3 TIMM8B ABHD13 MRPS24 ZNF100 UTP23 FZD2 ALDOC MVK OTUD7A HACE1 CTNND2 TOP1MT NECTIN3 ADPRH TMEM126A AASDH RPL22L1 IFIT1 GRK5 IL10RB FAM241B
BHLHA15 LRRC8B SP100 NDUFA6 CASP10 UNC13C SERPINC1 KDF1 FAU MIEN1 TMEM177 IFITM3 ELF3 SHANK3 TAF10 TIMM13 TRIM2 PHF1 AFF3 COX7A2 CD151 PCSK9 GPR161 AGPAT4 TMEM40
TOMM5 TRIR SCD AZGP1 KIAA1210 ZNF268 SNAP91 TSPAN14 S100A2 RPL37 TIMCC TSPAN31 CIAO2B MARCKS RPL26 H1-0 PLAUR DKK1 H1-3 FCF1 SDC1 RPS27A TMC6 SLC29A2 LYRM1
FBXO44 H1-4 ZNF276 ATP8B3 EYS HS2ST1 ANGPTL4 HNRNPK HPSE FOXRED2 UQCRH ADAM22 CENPO F8 CNTLN PLOD2 PTPRD ZDHHC3 ZMYND19 RNF141 PDCD4 ZNF555 PRXL2C SEC14L1 PFKFB4
PTRHD1 SIVA1 CNTN1 ENPP5 MIGA2 ZNF740 SEC24D FAM171B SDCBP ADIPOR1 PRRX2 SCNN1A NOVA2 STX3 KLHDC8B MDK DPP4 GPRC5B MFAP3L NR4A1 H1-2 H1-5 PDK1 KANK3 PPP2R3A
LPIN1 IER3IP1 NDUFAB1 FADS1 CAMTA2 CYBA NUDT7 STARD4 F2RL1 PRR5 RETSAT GRTP1 AREG CLCN6 XTBD1 IDI1 ZNF395 TFDP2 PARP16 KDM3A DUS4L

Down-regulated or lower (140):
CRELD2, MYADM, POP5, MYO15A, SPPL2A, CENPT, ZBTB38, ARSD, LASP1, SAYSD1, ADCK1, FBXL2, ANKRD10, GTF2A1, SUPT7L, ACTBL2, TCTN2, CREG1, TREX1, MED30, BBS2, STX1A, TTLL4, UGCG, FKBPL,
TPM4, CKM, SLC4A11, ABHD3, WTAP, UNC93B1, METTL9, EMC10, MT2A, TMC5, MIPOL1, LOXL2, MFN1, BAG3, MAGEE1, COL17A1, GPAM, CYB5D2, MCL1, PIGX, NRP1, CASTOR2, TFAP4, LCORL, COL1A1,
GNAI3, HMOX1, GUCD1, CARHSP1, VSIG10, NAA38, TSKU, SPIRE1, BCL2L12, RASSF8, NPDC1, USP48, USP31, CROCC2, CCDC158, THSD4, HBA1, ZC3H10, SS18L1, TXNDC15, FOSL1, FUBP1, MFN2, PLEKHN1, FITM2,
ABHD5, COX19, CES2, PRMT6, CPN1, NR1D2, RCN1, FAM177A1, PMS2, PLIN2, TCF7, SNX19, ACD, NNT, LAMC2, ZMAT3, DEPDC1B, CCDC91, DUOX1, TMEM248, SYNE4, HMGCR, ZNF410, ZYX, SERPINI1,
MTUS2, PPP1R14B, RNF26, PDZD11, RNF17, ZNF503, BCAM, GLT8D1, MED4, TRPM7, FN1, TGFB1I1, JAK2, EMP3, CDKN3, ADAMTS14, APOE, USP27X, SLC30A5, EED, CD2BP2, TNIP2, IGBP1, CAB39L, TMX2,
SEZ6L2, TNFRSF1A, TPM2, E2F8, LAMA3, RNASE4, DEGS1, TIPE1, NPTXR, SQLE, CEP85L, GRAMD2B, MT1X, MARK4, CCN3
